CPC015 MCF7 6H-mitomycin c-10.0
Homo sapiens, Enrichr library LINCS L1000 Chem Pert

Set type: genes differentially expressed after treatment with a drug or compound
Resource: https://clue.io/

Up-regulated or higher (29):
- HEMK1 (HemK methyltransferase 1, mitochondrial release factors N(5)-glutamine)
- KAZN (kazrin, periplakin interacting protein)
- SH3BP5 (SH3 domain binding protein 5)
- APOC4 (apolipoprotein C4)
- ARL4A (ARF like GTPase 4A)
- ASGR2 (asialoglycoprotein receptor 2)
- MBNL2 (muscleblind like splicing regulator 2)
- HLTF (helicase like transcription factor)
- PSMB10 (proteasome 20S subunit beta 10)
- CDC45 (cell division cycle 45)
- GYS1 (glycogen synthase 1)
- HAB1
- ASH1L (ASH1 like histone lysine methyltransferase)
- DDB2 (damage specific DNA binding protein 2)
- BRCA2 (BRCA2 DNA repair associated)
- FN1 (fibronectin 1)
- RAB27A (RAB27A, member RAS oncogene family)
- HLF (HLF transcription factor, PAR bZIP family member)
- BNIP3L (BCL2 interacting protein 3 like)
- CPNE6 (copine 6)
- CASKIN2 (CASK interacting protein 2)
- DOCK9 (dedicator of cytokinesis 9)
- GYPA (glycophorin A (MNS blood group))
- NR1H2 (nuclear receptor subfamily 1 group H member 2)
- KAZALD1 (Kazal type serine peptidase inhibitor domain 1)
- HEBP1 (heme binding protein 1)
- ADAP2 (ArfGAP with dual PH domains 2)
- ADH5 (alcohol dehydrogenase 5 (class III), chi polypeptide)
- LTA (lymphotoxin alpha)

Down-regulated or lower (13):
ACTR5 ADRB3 AKIRIN2-AS1 AKR1A1 CCDC33 COL4A3 DBP DEFB1 DTNA HAVCR1 IFRD1 RRP1B SMYD3
